Organism: Homo sapiens
Source: Harmonizome dataset LINCS L1000 CMAP Signatures of Differentially Expressed Genes for Small Molecules
Set type: small molecule perturbation
Association: gene-small molecule associations by differential expression of gene following small molecule perturbation
Measurement: gene expression by L1000 assay

Increased expression (59):
1060P11.3, ALOX5AP, ASS1, ATF5, AURKA, BMP2, CA2, CCNB2, CDC42SE1, CRABP2, CX3CR1, F13A1, FCGBP, FEZ2, FGFR3, GAL, GNAI1, GPM6B, HACD3, HPGD, HSD17B2, IGF2BP3, IL1RAP, KCNK1, KIF14,
KLHDC10, LIMS1, LPAR6, LRRFIP1, MT1M, NELL2, NLRP2, NPTX2, OSBPL3, PDE2A, PDE9A, PDPN, PGBD5, PLA2G2A, PLK1, PTGS1, RAD21, RELB, RGS10, SST, SYBU, TBL1X, TFAP2C, TFPI2, TNNT1,
TPBG, TPPP3, TWIST1, UFM1, VSIG4, WASF3, YKT6, YWHAH, ZNF395

Decreased expression (69):
ABLIM1, ACTA2, AEBP1, AKR1B10, AKR1C3, ALDH1A1, ALDH2, ALDH3A1, ATP1B1, CD24, CD59, CDK4, CEACAM5, CEACAM6, CHGB, CLU, DEPP1, DHCR7, EBP, FADS2, GAS1, GSTA1, GSTA4, GSTM2, GSTM3,
GUSBP11, HMGCS1, HOXA5, IDH1, IDI1, IGKC, IGL, IGLL3P, IKBKE, KIAA0485, LAMA3, LAPTM4B, LGALS3BP, LIG1, LOXL1, LRRC17, LTBP3, LYZ, MAGED1, MARCKSL1, MGP, MMP11, MSMO1, MYH10, NREP,
NTS, PBX1, PCCB, PEG10, PGD, PGRMC1, PLCB4, PLXNC1, RGS5, RUFY3, SEL1L3, SFRP4, SLC16A4, SNAP25, SPP1, SVIL, TM7SF2, TRIM22, ZDHHC6

Gene list: BRD-K90382497_GW-843682X_HS578T_24_h_10_um
